carbachol-5342
Homo sapiens, Harmonizome dataset CMAP Signatures of Differentially Expressed Genes for Small Molecules

Set type: small molecule perturbation
Association: gene-small molecule associations by differential expression of gene following small molecule perturbation
Measurement: gene expression by microarray

Increased expression (99):
PML, LIN7A, PTPN1, S100A9, MRM1, PLCB1, N4BP3, NCR2, NF2, HROB, SLC8B1, ZBTB48, TMEM62, SLC16A5, NUDT7, ITSN1, INHBA, COMT, MAPK11, ABHD6, CACTIN, SLC46A3, NFKBIB, AK1, STAT5B,
LRRFIP1, PPM1F, MAP4, KCNIP1, SPAG8, NPR2, GON4L, CEMIP, LRRC20, IFIT1, LONP2, CACNB1, GRB10, MZF1, KIF3C, SOCS1, LOC399491, ROM1, TUT1, CFLAR, FBXO38, SPINK5, WNT6, OAS1, NKX3-1,
VPS53, PPT2, PLEKHG3, CD6, RIGI, ODAD2, SMAD4, SIX3, CACNA1I, ONECUT2, PDK4, C10orf95, LYN, NEB, CASZ1, OGFOD2, PLCH1, PCGF2, CACNB2, ZKSCAN3, TRIM21, ANP32A-IT1, NDUFB7, IRF5, FBXO31,
CRY2, MYL10, TIMM8A, SERPINA1, OAS3, KLK5, ANKFY1, SIX1, INPP4A, PPIL2, TFAP4, UNC5B, TTLL5, MNDA, ZNF589, MTA1, TRAK1, IGLL3P, ZHX3, CAMK4, AAGAB, IFT25, CPTP, MYL4

Decreased expression (98):
- QPRT (quinolinate phosphoribosyltransferase)
- SLC39A1 (solute carrier family 39 member 1)
- PLA2G12A (phospholipase A2 group XIIA)
- PLA2G15 (phospholipase A2 group XV)
- RBM38 (RNA binding motif protein 38)
- TFF3 (trefoil factor 3)
- FKBPL (FKBP prolyl isomerase like)
- AEN (apoptosis enhancing nuclease)
- WDCP (WD repeat and coiled coil containing)
- ZNF227 (zinc finger protein 227)
- ADGRE5 (adhesion G protein-coupled receptor E5)
- TSSC4 (tumor suppressing subtransferable candidate 4)
- SLC27A5 (solute carrier family 27 member 5)
- APOBEC3B (apolipoprotein B mRNA editing enzyme catalytic subunit 3B)
- GLMN (glomulin)
- KLC2 (kinesin light chain 2)
- AIDA (axin interactor, dorsalization associated)
- SLC36A1 (solute carrier family 36 member 1)
- TIMM50 (translocase of inner mitochondrial membrane 50)
- PPAN (peter pan homolog)
- PTPRU (protein tyrosine phosphatase receptor type U)
- GPATCH1 (G-patch domain containing 1)
- ZNF571 (zinc finger protein 571)
- NAGPA (N-acetylglucosamine-1-phosphodiester alpha-N-acetylglucosaminidase)
- KAT2A (lysine acetyltransferase 2A)
- ZW10 (zw10 kinetochore protein)
- ETAA1 (ETAA1 activator of ATR kinase)
- RAPGEF6 (Rap guanine nucleotide exchange factor 6)
- TUBG2 (tubulin gamma 2)
- ABLIM3 (actin binding LIM protein family member 3)
- KCNN4 (potassium calcium-activated channel subfamily N member 4)
- CASD1 (CAS1 domain sialic acid O acetyltransferase 1)
- AUH (AU RNA binding methylglutaconyl-CoA hydratase)
- FMO4 (flavin containing dimethylaniline monoxygenase 4)
- PIGH (phosphatidylinositol glycan anchor biosynthesis class H)
- KRABD4 (KRAB domain containing 4)
- INPP5K (inositol polyphosphate-5-phosphatase K)
- KLHL26 (kelch like family member 26)
- PPP6R3 (protein phosphatase 6 regulatory subunit 3)
- ZFP36 (ZFP36 zinc finger CCCH-type)
- RIBC2 (RIB43A domain with coiled-coils 2)
- ZFTA (zinc finger translocation associated)
- NPFFR1 (neuropeptide FF receptor 1)
- SNHG3 (small nucleolar RNA host gene 3)
- ARFGAP1 (ARF GTPase activating protein 1)
- TEDC2 (tubulin epsilon and delta complex 2)
- PEX13 (peroxisomal biogenesis factor 13)
- SNUPN (snurportin 1)
- GLI3 (GLI family zinc finger 3)
- JOSD1 (Josephin domain containing 1)
- TAF1A (TATA-box binding protein associated factor, RNA polymerase I subunit A)
- CHML (CHM like Rab escort protein)
- ZNF813 (zinc finger protein 813)
- KMT5A (lysine methyltransferase 5A)
- CLK1 (CDC like kinase 1)
- NSD1 (nuclear receptor binding SET domain protein 1)
- ZNF329 (zinc finger protein 329)
- IFI6 (interferon alpha inducible protein 6)
- FLRT3 (fibronectin leucine rich transmembrane protein 3)
- CCT6B (chaperonin containing TCP1 subunit 6B)
- ZXDC (ZXD family zinc finger C)
- EYA2 (EYA transcriptional coactivator and phosphatase 2)
- COQ6 (coenzyme Q6, monooxygenase)
- COL4A5 (collagen type IV alpha 5 chain)
- ACTR6 (actin related protein 6)
- ANKRD28 (ankyrin repeat domain 28)
- THNSL1 (threonine synthase like 1)
- HYAL2 (hyaluronidase 2)
- ANXA1 (annexin A1)
- STXBP2 (syntaxin binding protein 2)
- CEP85 (centrosomal protein 85)
- ACVR1 (activin A receptor type 1)
- TBL3 (transducin beta like 3)
- KLF10 (KLF transcription factor 10)
- NDE1 (nudE neurodevelopment protein 1)
- CLPB (ClpB family mitochondrial disaggregase)
- SGTA (small glutamine rich tetratricopeptide repeat co-chaperone alpha)
- REPS2 (RALBP1 associated Eps domain containing 2)
- KIFAP3 (kinesin associated protein 3)
- CHST11 (carbohydrate sulfotransferase 11)
- MBTPS2 (membrane bound transcription factor peptidase, site 2)
- MEIS2 (Meis homeobox 2)
- ZNF468 (zinc finger protein 468)
- SFT2D2 (SFT2 domain containing 2)
- RNASEL (ribonuclease L)
- TRAPPC14 (trafficking protein particle complex subunit 14)
- POR (cytochrome p450 oxidoreductase)
- CCS (copper chaperone for superoxide dismutase)
- AHDC1 (AT-hook DNA binding motif containing 1)
- KPNA4 (karyopherin subunit alpha 4)
- RHOC (ras homolog family member C)
- HSPA2 (heat shock protein family A (Hsp70) member 2)
- BRD9 (bromodomain containing 9)
- KIAA0894
- THAP4 (THAP domain containing 4)
- MRNIP (MRN complex interacting protein)
- MXRA7 (matrix remodeling associated 7)
- FGD6 (FYVE, RhoGEF and PH domain containing 6)
